# CRCGN015_HEPG2_48H:F14

Organism: Homo sapiens
Source: Harmonizome dataset Carcinogenome Chemical Perturbation Carcinogenicity Signatures
Set type: small molecule perturbation
Association: gene-small molecule perturbation associations by differential expression of gene following small molecule perturbation
Measurement: gene expression by L1000 assay

benzoic acid, sodium 33.82 um perturbation at 48 h in HEPG2 (Carcinogenome)

Increased expression (85):
CASC3, IL4R, MAP7, POLG2, AARS1, TIMM44, TOMM40, ARMC6, NNT, CRTAM, EZH2, AKT1, DNPH1, RAB3IL1, NPTN, CMTR1, PEX11B, MAGEA8, BUB1B, PHKB, SYMPK, GSTA4, CCDC86, DUS1L, UBE2M,
TARP, PCDHB12, FKBP8, ETS1, MED15, KDELR1, GNB2, MED24, RHEB, BRD9, ZNF282, GPR18, ELP5, ZDHHC6, PDCD6, CSK, CUL7, IRF8, PGAM4, MYOD1, RPL29, USP18, FAM216A, MECR, HGS,
RAB27A, GTF2A2, GOLGA8F, NDUFA10, NPLOC4, SLC35A1, LAG3, GZMM, ZNF692, GPHRA, LRRC31, RNPS1, UBA3, PUS1, ZNF571, NISCH, PPIC, FCER2, ZNF426, NT5C, MRPL4, ABHD17A, RPL18, NDUFA7, ERMP1,
DUSP14, CDC20, ZNF862, CDK2AP1, FSTL3, ABL1, BIN2, SLC7A5, MYL6B, ZBTB32

Decreased expression (71):
MT1X MTFR1 YTHDF1 PUF60 LPGAT1 HEATR1 SCRIB PRCP NUDT9 OSBPL11 XPNPEP1 ENY2 ZNF623 CTNNAL1 CNDP2 HSPA12A MCUR1 CHD9NB AKR7A2 LYRM1 SYBU AKR7A3 NGRN NUP93 RPN1
LSM5 ZNF217 AGO1 SMNDC1 JRKL ZC3H3 ZNF250 TOPBP1 SARAF DAZAP2 CYP4B1 ANXA7 KIFBP GSDMD AGL ELF3 CRYBG1 UBE2E3 UBQLN2 SLC31A2 CHST15 SCUBE2 MKNK2 AGO2 SMIM40
WBP1L GMPS CCNH BCL10 CA6 TBPL1 SAP130 CDS2 C2CD3 PCNP VTCN1 PRRG1 IGF2BP2 FNBP1L JADE3 IL1R1 PHF20L1 STARD7 IGFBP7 GPR143 KHDC4
